Organism: Homo sapiens
Source: Enrichr library LINCS L1000 Chem Pert
Set type: genes differentially expressed after treatment with a drug or compound
Resource: https://clue.io/

Up-regulated or higher (56):
ACO2, AKAP13, AKR1C3, AKT1, AOX1, APOE, ARHGEF15, ASCC3, ASF1A, ASPN, BABAM2, BLK, BLNK, BMAL1, CAPN9, CAPRIN1, CCDC144A, CCNA2, CDC25B, CDKN2D, CHL1, CREBBP, CREBZF, CRYGA, CRYGB,
CRYGC, CSH1, CYLD, DDR2, DPYD, DUSP10, ETAA1, FBXO24, FBXO9, GABRR2, GAPDH, H2BC8, IGHM, IL1R2, IQGAP1, KLF3-AS1, KRT84, LHCGR, MAGEB2, MEST, MLLT11, NPY, PLS1, PPP2R5B, PRB1,
PSMB10, RABL6, SLC25A13, SPACA9, TM4SF1, VAV3

Down-regulated or lower (14):
- CTTN (cortactin)
- CR2 (complement C3d receptor 2)
- KCNJ12 (potassium inwardly rectifying channel subfamily J member 12)
- LPGAT1 (lysophosphatidylglycerol acyltransferase 1)
- MAGI1 (membrane associated guanylate kinase, WW and PDZ domain containing 1)
- DPP6 (dipeptidyl peptidase like 6)
- ARSD (arylsulfatase D)
- ASAH1 (N-acylsphingosine amidohydrolase 1)
- DNAJC9 (DnaJ heat shock protein family (Hsp40) member C9)
- PSMG1 (proteasome assembly chaperone 1)
- EED (embryonic ectoderm development)
- CEP41 (centrosomal protein 41)
- CPOX (coproporphyrinogen oxidase)
- CDK2AP1 (cyclin dependent kinase 2 associated protein 1)

Gene list: CPC019 VCAP 24H-BRD-K03651937-10.0
